Organism: Mus musculus
Source: Enrichr library Drug Perturbations from GEO 2014
Set type: genes differentially expressed after treatment with a drug or compound
Resource: http://www.ncbi.nlm.nih.gov/geo/

Up-regulated or higher (206):
2200002D01Rik Abcg2 Ace2 Actb Ada Adh1 Adh6a Ahcyl1 AI747448 Akp3 Akr1a1 Akr1b7 Aldh9a1 Aldob Alpi Anpep Anxa13 Apoa1 Apob Arf6 Arg2 Atp1a1 Atp1b1 AV063773 AY761184
BB794742 BC004065 BG862223 Calm1 Ccni Cfl1 Crip1 Cttn Cyb5r3 Cyp3a11 Cyp3a13 Cyp3a25 Defa-rs10 Defa22 Defa24 Defa29 Defa34 Dgat1 Dmbt1 Eef1a1 Eef2 Enpep Enpp3 Ezr Fabp1
Fabp2 Fabp6 Fbp1 Fth1 Gal3st2 Gkn3 Gm12191 Gm16409 Gm4076 Gm5805 Gm6402 Guca2b H3f3b Hadh Hint1 Hmgcs2 Ifit1bl1 Igkv6-23 Igkv8-30 Il18 Itm2b Klf4 Krt20 Krt8 Kxd1
Lad1 Lasp1 Lgals3 Lgals4 LOC100044627 LOC100048552 LOC100504952 LOC544903 LOC630855 Luc7l2 Lypd8 Lyz1 Maf MARC2 Marchf7 Mdh2 Mep1b Mgam Mgst1 Mptx1 Mt2 Mttp Muc13 Muc17 Ncoa4-ps
Neat1 Nfkbia Nherf1 P4hb Papss2 Pigr Pisd-ps1 Plac8 Ppp1cc Prap1 Prxl2a Rbm3 Reg1 Reg3b Rpl13 Rpl13a Rpl14 Rpl15 Rpl17-ps10 Rpl17-ps9 Rpl18a Rpl21 Rpl23 Rpl23a Rpl24
Rpl26 Rpl28 Rpl3 Rpl31 Rpl31-ps17 Rpl32 Rpl35 Rpl36 Rpl36a Rpl37a Rpl37rt Rpl38 Rpl4 Rpl41 Rpl5 Rpl7 Rpl9 Rplp0 Rplp1 Rplp2 Rps10 Rps11 Rps12 Rps12-ps24 Rps14
Rps16-ps2 Rps17 Rps18 Rps18-ps6 Rps20 Rps21 Rps23 Rps24 Rps25 Rps26 Rps27a Rps27rt Rps28 Rps29 Rps3a2 Rps4x Rps6-ps4 Rps7 Rps8 Rpsa Saa1 Selenop Serpinb1a Sgk1 Slc13a1
Gda Slc25a5 Slc26a3 Slc26a6 Slc2a2 Slc2a5 Slc40a1 Slc4a7 Slc5a1 Slc6a19 Slc6a8 Smad4 Smim22 Socs3 Xdh Sprr2a2 Sult1d1 Tff3 Tgfbi Tkt Tmbim6 Tmigd1 Tpt1 Ubb-ps Ucp2
Ugt1a1 Xbp1 Xist Ywhaz Zfp526 Zg16

Down-regulated or lower (206):
1435129_AT, Aadac, ABP1, Acat1, Acsl5, Actg2, Adamdec1, Agr2, AI836671, Aldh18a1, Ang4, Anxa4, Apoc3, Arf1, Arf4, Arl6ip1, Asah2, Atl2, Atp5mc1, Atp5me, Atp5mf, Atp5mk, Atp5pf, Atxn7l3b, B2m,
B4galnt2, Banf1, BI651113, Bst1, Caprin1, Cpb1, Casp7, Cd55, Cd74, Cdc42, Ceacam1, Ceacam2, Cel, Cela1, Cela2a, Cela3a, Cela3b, Ces2a, Ces2d-ps, Cgref1, Chordc1, Cib1, Ckmt1, Clca1, Clint1,
Clps, Clrn3, Cnnm4, Coa3, Col3a1, Col4a1, Cox5a, Coxfa4l3, Cpa1, Cs, Scp2, Ctnnb1, Ctrb1, Ctrl, Ctsb, Cubn, Cyb5b, Cyp2b10, Cyp2c55, Cyp2c65, Cyp4a31, Cyp4f14, Cyp4f16, Cyp4f37, Dbi,
Ddc, Ddx17, Dhrs7b, Dnaja1, Dnase1, Dsp, Dusp6, Dynll1, Eef1g, Eif4a2, Eif4g2, Eno1b, Erdr1x, Ero1a, Ftl2-ps, Galm, Gdi2, Ghitm, Gls, Gm11545, Gm13363, Gm3579, Gm6788, Gm8221, Gng12,
Gpx2, Gsdmc, Gvin5, H2-Ab1, H2-K1, H2bc24, H2bc4, Hba-a2, Hbb-bs, Hnf4g, Hnrnpa2b1, Hnrnpab, Hnrnpc, Hsp90aa1, Hsp90ab1, Hsp90b1, Hspa1b, Hspa5, Hspa8, Hspd1, Hspe1, Hsph1, Idh3a, Igk, Il13ra1,
Il33, Kitl, Lamp2, Lap3, Lct, Lpcat3, Lypla1, Manf, Maoa, Marcks, Mcl1, Mcpt1, Mcpt2, Mdh1, Mep1a, Micos10, Morf4l1, Morf4l2, Mtch2, Muc2, Naaladl1, Ndufab1, Ndufc1, Ndufs7, Ndufs8,
Npm1, Nts, Oat, Olfm4, Pcna, Pdha1, Pdia6, Pdlim1, Pgam1, Pgd, Pgk1, Pla2g4c, Pnlip, Pnliprp1, Pnliprp2, Pnp2, Ppia, Ppp1cb, Prdx1, Prss2, Prss3b, Psmb7, Pmp22, Ran, Reg2,
Reg3a, Reg4, Retnlb, Retsat, Rfk, Rnase1, Rps27l, Rsrp1, Sc5d, Scd2, Scin, Selenok, Serf2, Serp1, Sf3b6, Skp1, Slc16a1, Snx3, Sparc, Spink4, Srsf1, Me1, Tle4, Tpi1, Tra2b,
Try5, Tsc22d1, Tug1, Ubc, Ywhaq, Zfp207

Set: lubiprostone mus musculus gpl1261 gds4251 chdir
Study: GDS4251
